# CRCGN015_MCF10A.TP53.M_24H:C21

Organism: Homo sapiens
Source: Harmonizome dataset Carcinogenome Chemical Perturbation Carcinogenicity Signatures
Set type: small molecule perturbation
Association: gene-small molecule perturbation associations by differential expression of gene following small molecule perturbation
Measurement: gene expression by L1000 assay

mitoxantrone 1.11 um perturbation at 24 h in MCF10A.TP53.M (Carcinogenome)

Increased expression (1000):
CNRIP1 DNAJB2 MCOLN1 PMAIP1 TICAM1 UBR7 PTGS2 ATF5 ALDOC GNB5 TERF2IP ATF3 CAPN1 TRIB1 CCNE2 RBKS SAMD9 PI3 CXADR IP6K2 RELB CHIC2 OASL AGR2 CLDN1
MUL1 CDPF1 ATG2A YIPF1 PLA2G15 IFIT2 BTG3 MAD2L1BP RNF25 ATP6V0B DUSP8 PARD6A MUC1 GADD45B PHKG2 OAS2 MTCH1 ASTE1 ISG15 FOXO4 ABHD4 HMOX1 STX5 CYP11B2 RAB1B
ID1 IFIT3 TXLNA GATA2 ID2 PAF1 SLC35B1 ZNF232 SPDEF MAGEA9B SKIC2 DKK2 UBE2L6 TWIST1 ALAS1 JOSD1 LGMN FHL2 HCCS GDI1 PHF1 FASTKD5 RMC1 TRIM21 FKBP6
POC1B-GALNT4 KDM6B TINF2 SLC35G2 USB1 DUSP14 CIC GOLT1B MEFV HNRNPC COLEC12 ISG20 CASP7 HMCES DDX27 SLC25A44 APBB3 MRPL49 PSMD2 GCC1 JAM2 PMP22 SLC25A4 ZFP36 SNX15
ZNF324 DEDD APOL2 TNFAIP8L2-SCNM1 CEBPA IL22RA1 LOC124905743 RNF103 ACADS OAS1 NINJ1 USP36 COQ10B KCNMB4 EPB41L4B ARHGAP4 KLC3 TIMELESS SENP2 SPINK1 IFI27 TIMP2 MUC13 LCMT2 IGFBP3
IRF1 ARID5A CALB1 ADGRD2 EML3 CSRNP2 EFNA1 MARCHF2 LMF2 STXBP2 SMIM40 TMEM59 FAM53C MED9 FZD7 IFI35 RAP1GAP TRIM45 CCN2 IRF7 DHX58 OR3A3 SAA4 CDC42EP2 KCNK1
WDR55 MEA1 IKBKE DGKD LOC114841035 TJAP1 KLF13 KCNJ2 MMP1 WBP1L BAG6 BECN1 GBP2 ZNF672 PPP2R5B IL36G TUFT1 CCDC9 MX1 LYN ICAM1 POLR2K APOL6 DPP6 GRAMD1C
JUN COX8A MAP7D1 BSDC1 MAP4K1 RUSC2 OAS3 NDUFS3 MUC2 SLC68A1 MAPK7 HCFC2 CHD8 PSMC3IP KIAA1614 KLK1 FBXO2 ZNF835 OAZ2 MAPK1IP1L VTCN1 MOXD1 IL17RA OVGP1 TCIM
CCDC71 CKMT1A F8A2 ARHGEF2 SLC8B1 KCTD2 CHP2 DKKL1 UBE2A STAT1 OTUB1 PGRMC1 VAT1 CD55 CEMIP2 FURIN MLLT11 SHARPIN IKBKG MAP1LC3B SF3B4 STARD3 C2CD3 DYRK3 RNASEL
GLRX SUGP1 CDC25A PROZ ARVCF GPSM3 DPF2 LGALS8 IP6K1 CDK2 PTK7 IFI44 GTF2E1 ZNF14 RCE1 PLPP1 SH2D2A CLDN4 DAZL INTS5 SLC2A8 CYB5R3 LSG1 AOPEP H2BC12
QTRT2 SNIP1 PFKFB3 TUSC2 VPS33A IL6 NCF2 IFIT1 MYO1A TRNAU1AP ZNF646 CAVIN1 CANT1 SLC22A14 OR7C2 ERCC3 FEN1 TMEM132A RNF186 BAG1 TMEM140 F3 USP18 ACSL5 FICD
SYNC CTDSP1 PCDHGA9 SLC9A5 IRF6 APOL3 BTNL3 GABARAPL1 KRTAP5-2 APOL1 CYP26A1 C6orf89 DDX3Y TOR3A MX2 MAP3K11 EIF1AY PICK1 CMTR1 CTSA FAM32A HOXC5 AEN GNLY RNF122
SDF2 BRD2 S100A13 IRF9 PSG6 ADORA2A EPM2AIP1 CCL3L3 HIF1AN RPS6KA5 SAFB2 STX4 CYP26B1 GABARAPL2 RNF113A ARL14 PLK3 SMG8 TNFAIP1 SF3B2 RSAD2 MAP6D1 SCD5 KDM5D IFI44L
TTPAL CCNJ MSX2 CELF3 PGCKA1 DRAP1 SERPINE1 STEEP1 ASF1B HSD17B14 IST1 ATP6V0D1 CCDC88C GSDMD DECR1 ALKBH1 CCL8 TUBB6 LOC127933115 RING1 RHBDD3 PTPRR SQSTM1 DIABLO ELSPBP1
PSMB10 CD72 SHCBP1L ATG13 CENPT DNAH17 LILRB5 MISP NOSIP TCTN2 CDC45 ABT1 ZNF446 CRYBG3 TSHZ2 PRSS53 USP29 KCTD17 BTN2A1 CERS4 NUDC SAP25 SRP14 OSBP ELAVL3
UNC93B1 TERF2 SESN1 SMG7 TCIRG1 PTCRA ORMDL2 N4BP1 TCN2 STBD1 BRD1 SDHA GSDMB PIGT SOX4 HOXC11 SPINK4 MMD TNF BNIP3L P4HTM TMEM45A KLHL21 CDX1 ADORA3
CCL4 HMX1 RPS6KA4 CYP21A2 PRSS22 HTR1F ADH1B TBCCD1 PHOX2B FBXL12 FBXO46 IL1B RPGRIP1 CLIC5 RNF40 YTHDF1 CD300A TXNL4B ST6GALNAC2 CLDN6 PDE1B ANKRD37 TTI2 DDRGK1 OGFR
NCDN EGFL6 ANXA9 IL2RB PSMB9 EIF2B4 SLBP NECTIN2 H1-2 TBX3 CUZD1 CCL14 LUZP4 ARPP19 SLC30A3 INHBC RGL2 HTD2 GGTLC1 DDB2 ECH1 TSPYL2 E2F1 LTA BRME1
GCH1 TRAF6 TMC5 GPR153 GRK5 ZSCAN32 RTP4 EPHX3 ELF3 POF1B CTRL ZNF180 SSTR3 WEE1 ACKR3 IGHMBP2 TMPRSS5 PKDREJ GPR137 CHRNA9 CFB CHIA ZNF35 ZNF281 CYP24A1
PDIA2 GTF2B NEMP1 PELO PHTF1 USP9Y CYP11B1 TMEM265 ZNF536 HERC6 RNF34 CDR2L GDPD2 DND1 PLAAT4 ADIRF ROM1 EIF3G ZNF212 LMTK1 TRIM22 FDXR ZNF528 NDUFS6 YIPF3
GMEB2 GUSB RASSF7 ZNF747 RELA ZNF444 MYBL2 GRB7 CXXC4 POLR2D SHC2 E2F4 TMED1 GPRIN2 CARD14 P4HA2 PPME1 USP11 ATG4A SNAP29 ARHGEF18 CHRNB2 IPO9 ZNF821 EPAS1
OSR2 PRRX1 KEAP1 TMSB4Y APH1B C3AR1 INPP5K CCNE1 TNIP2 ARL4D PSMD4 PSG5 CALCOCO1 TMEM127 TBC1D17 CETN1 G6PC2 LSR CELSR3 SLC9A8 PFKFB2 PARP16 CHST5 DNAJC4 SLC6A14
LGALS9C KRT16 RECQL PTGFR HEBP1 LTB SIPA1 MBD1 SLC2A6 CDK11A PLA2G4C TAS2R1 NGRN FMNL1 FRAT1 CD37 CACNB3 MZB1 CDKN1B PAQR3 AIRIM CDKN2AIP PLXNA3 H2AC19 PVALB
DUSP10 FRK NFKBIA ZNF79 TBCC NAA40 GSTZ1 ALG12 KLHL25 NBEAL2 ZFY NR4A1 TMBIM1 RETREG2 BBC3 ADAMDEC1 BANP TCP11 DNASE1L2 PODXL RGS16 SERPINB7 GADD45A CEP76 CCRL2
PEPD ACAP1 ZC2HC1C TRIM36 BDKRB2 INPPL1 COL1A2 ZFPM2 PTP4A3 CHMP1A ADGRE5 NDRG4 TRANK1 RABEP2 TRIM31 H2AC6 PIK3IP1 SAYSD1 KLHL26 TPM1 NRBF2 DUX4 SHFL PDK2 UBE2Q1
PPP6R1 REEP2 NECAP2 CATSPERB ARHGEF1 ATP6V1E1 IFIT5 PSG9 VPS37B DCTN2 MSLN ZFPL1 ATL2 PGK2 PSME2 HNF4G CHST4 NUP62CL ALK OTUB2 TUBAL3 SNTA1 TOE1 CYB5R2 KITLG
HBEGF LAMA2 PGAP3 DHX16 SART1 UGDH POU2F2 CTSV SOX30 CIAPIN1 TAAR2 NAGK KPLCE SDF4 RPS6KA1 TRIM5 YJU2B RBM22 RIPPLY2-CYB5R4 CAMTA2 SLC38A3 IL18BP OVOL2 NCSTN GTPBP3
BIK TPD52L2 UBAP2 CYB5B CLDND1 BAK1 TP53I3 ELL3 ZIC3 MYCL BMP2 BAMBI ASPN ARMC7 PRR13 COL9A2 TWSG1 WDTC1 SLC10A3 OPTN TRIM15 PCNA XKR8 TOB1 TUT1
ESS2 MMP3 CWC25 SECTM1 HLA-F CCNJL SSR4 SETD1A SDC3 RFWD3 CXCR1 TMEM143 ANGPT2 DNAJA4 ADRM1 ZNF419 CEP72 RARRES1 SLC49A3 TAOK1 CYB5R1 HIVEP3 EYA2 TKFC IER3
DEFB126 AP1M2 ADAM7 NDUFB4 VNN2 DERL2 GJC2 HECTD3 PLLP FANCI CPTP ZNF557 CD70 TOX4 DDA1 EPN3 MYL6 JUND WDR25 NDUFA6 LIF STX12 EIF1B SPRR2B CIDEB
ACTL8 ARPC5L AQP7 WHR1 ZBTB5 ATP12A RGPD1 IL15RA SSUH2 TNFRSF13B PNPLA2 LMNA SLC12A7 WNT11 MEP1B STAMBP ZNF548 PRAF2 SNF8 XAB2 CRELD2 NDST4 MFHAS1 COA7 BCAS2
ZNF671 PDIA3 CYP4B1 PRRC2A ZBTB40 SYTL3 CCL20 SDK2 POLD4 TGFB3 DNAI4 SMPD1 PSMB8 LHB CEP70 DFFA TNFSF8 SIAH1 HAND2 AUP1 FBXO41 LDB2 ARSF TMPRSS3 EPPIN
STX3 USP1 SCGB2A1 OSMR GPATCH1 PSMC3 VAV1 MRPL44 GBP1 TGFBR2 KRT8 MOSPD1 CREB3L4 PLPPR4 ZNG1A RAI14 KRT17 RTN3 AP5Z1 ARL2BP PPCDC EOLA1 PLA2G2D CRBN WFDC2
IL1R1 FOLR2 CHRM2 RNASE7 EHD1 SPATA2L REG1B ZNF195 KCTD9 VAPA PHKA1 CD40LG SPAG1 MOCS3 LOC128966586 CDKN2C KLHL18 APOB MTUS1 AIPL1 SP140 PLPP6 GPR12 PAOX VIL1
PPY MRPS11 TCF15 IFNA7 PARP2 ALPK3 IL23A SMPDL3B MAGEA8 TOR4A IFT25 MYL9 GGA3 PELI1 RNF39 RPH3AL NENF NHLH1 CYBRD1 MFAP1 PDGFA CLEC4E TEX14 RAD51AP1 HSD17B2
ADAP1 CHN1 MFAP5 GNGT2 LOC124900275 RASSF1 LRRC8E MARCO ADAM21 FEM1C TOMM34 B3GNT4 TRIM26 PADI2 KCND1 ZNF507 EPS8L3 IL3RA IDE GNG11 COL1A1 MUS81 SCAMP2 SMCP PROP1
RUNX1T1 EGLN2 REG1A CLEC1B NECAP1 CCL18 GNB3 CHMP1B AGTR2 COLEC10 LARP6 NFKBIE GPS2 GPR137B ADPGK PSG2 IL19 CCL5 RNF44 C3 ZNF816 MGRN1 RELN HBA1 ZMPSTE24
RANGAP1 TOR1B PEX16 OR1F1 ACADM SBDS TRIM62 ANO2 GOLGA1 ZBTB39 DAPK2 GRM6 RFTN1 GPC4 MRM2 SIRT6 ITPRID2 P2RY4 DGCR6L E2F8 BCL3 MFAP3 COX7A1 MC2R ARHGAP25
XAF1 CLTB GCHFR CHD9NB GCG ARFGAP2 INHBE AMN HYOU1 OSER1 ADAMTS9 PRAMEF13 FGL1 RIGI ZNF200 ALDH1A1 DMWD NCKIPSD CHAF1B ELP5 TFEB PACSIN1 SEMA3A MADD PCBP4
DNAJB4 TMEM222 FUT5 RPF1 PEG10 CXCL8 LOC102724428 NHERF4 SIGLEC1 ZNF552 ADAMTS12 CXXC1 STAG3 DCAF15 PPCS MIS12 PTPN7 CLCA1 GSTA3 CPSF7 NFKB2 PLEKHO2 OXSR1 NECTIN3 MXRA5

Decreased expression (790):
DDIT4, CRTAP, ASCC3, TM9SF3, MYC, PSRC1, TCERG1, LBR, MRPS2, DNM1L, TSEN2, ECD, ENOPH1, C1QBP, COTL1, PCBD1, CCNB2, MNAT1, UBE3C, TMEM109, IARS1, EPRS1, CNIH1, PPP1R26, RPIA,
PSMG1, NUP205, PHKB, COG7, GPHN, HSD17B11, BZW2, RBM28, OAT, CDC20, PGM1, CLNS1A, ANKRD10, IBTK, GTF2E2, MSN, MRPL12, TMED10, GALNT11, TES, CDK6, PTK2, TAC4, PLK1, ELOVL6,
SLC37A4, ATP6V1D, ABCE1, PPIP5K2, TOP2A, THAP11, CLTC, PYGL, NCK2, YARS2, PYCR1, ARHGAP10, SUMF2, PCOLCE2, TIPARP, RWDD1, ANAPC1, NT5DC2, XPOT, BACE2, LOXL1, HSPA1A, CAPN2, CCT6A, SEPTIN7,
WDR12, GCSH, AVEN, PSMD14, CPNE3, WDR18, SSBP1, NARS2, ANXA7, IGF2BP2, RBM6, SLC25A13, NIT2, CCNB1IP1, PMPCA, TLK2, C2CD2, HMGA2, HAT1, CDK7, KYAT3, AARS1, MBNL1, GTF3C3, NSMAF,
PDS5A, EVL, MSRA, PPA1, METRN, NMD3, PRMT3, UBAC1, SENP6, FBXO17, INTS13, SSB, COPS5, NUP43, POLR3E, LPGAT1, TMEM168, EP400, ADAM10, HMG20B, PCDHB11, CD81, HTRA1, PUM2, KIAA0586,
DCTD, TTC27, KIF14, GTF2H5, CHD9, IPO7, INPP4B, SYNE2, AXIN1, CASK, TIMM9, PFAS, IARS2, LYRM4, THOC7, BLVRA, CCNG1, HSPA8, FBXL4, PITPNC1, SCARB1, NHP2, MAD2L1, ACOX2, NAA15,
SLC35F2, ANP32E, AMDHD2, DHX29, UFM1, DENND4C, MMS19, CCNA2, ASNS, NME4, ANKRD17, CASC3, RPA3, UGGT1, CUL1, HAUS4, ZZZ3, MPZL1, CETN2, MRPS33, PARVB, ANKRD27, MTREX, RABEPK, MRPL3,
FER, PDZRN4, PSMA3, PKNOX2, TSKU, SQOR, AURKA, IPO5, SKIC3, PDSS2, BASP1, TARBP1, OXCT1, GPD1L, DLGAP5, ERC1, LSM5, SMC1A, OLA1, FBL, HDAC2, AVL9, HNRNPA3, HMGN4, LOC124905557,
USP24, RHOT1, TSC22D3, TBCA, MDFIC, TBC1D4, ADARB2, SNRPE, HNRNPA2B1, MARK3, DENND5B, APPL1, ENOSF1, TRPV2, GRSF1, LRPPRC, MPHOSPH8, FBXO7, MAP3K4, ZFAND1, ZNF451, TRAP1, METTL9, MRPS35, INPP5F,
PSMA2, PSTPIP2, PRKAG2, PSPH, SPATS2, SMARCAL1, DCPS, U2SURP, MED28, PARP1, CAND1, FRYL, GCN1, HNRNPDL, FKBP5, UQCRC2, CYFIP1, VWA8, SMYD2, ZNF280D, CDC25B, RAN, RMND1, RAPGEFL1, TFB1M,
PTPN12, MCTS1, ADAMTS3, DHRS7, LRIG3, NELFB, DARS1, SLC5A6, CD58, USP9X, GTF3C4, NAE1, KATNBL1, HELZ, CCKBR, ZMYM1, RPL26L1, UCK2, ACTN1, UBA5, MAP7, EIF4E, AMMECR1, CENPF, NUP54,
B4GAT1, MED27, KIF20A, PPP3CB, SNRPG, MAP3K5, NLGN1, TCEAL4, B4GALT6, RBMX, FXN, RAD23B, ACOD1, TAOK3, CHL1, COG5, LSM6, EIF2D, METTL8, IGLL1, POT1, CPPED1, CSTF3, GNA12, PALS2,
ATXN1, NBAS, USP6NL, SETD5, MAPKAPK3, ECHDC2, AP1AR, NOL8, DSE, CHST11, THUMPD1, NUP37, KRIT1, MYO10, CDC42BPB, PHB2, DERA, MTMR2, DNAJC13, DYNC1H1, SLK, BOP1, ERO1A, ANP32B, CAPZA2,
CHORDC1, PRKDC, EIF3E, NRG2, ACAN, TOP2B, MLST8, NUP133, DLL3, MRPS27, ANKS1A, CCNC, GATAD1, XPO1, RUVBL1, BBX, TMEM33, FOS, MAP4K4, AGTPBP1, CKAP5, DSG2, ENTPD6, HPS4, ENTR1,
NPIPA6, TFCP2, CBX3, SLC6A15, SLC27A5, ADGRA3, REV1, LANCL2, TTC28, ELAVL1, THG1L, RAB31, SEC61G, CD163L1, TTK, MSH5, COQ3, WDR11, FBXL2, NELL1, PRMT1, ACSL3, FNDC3B, TWF2, HAPSTR1,
ASPM, P3H4, DNAJC7, PRRC2B, SLC38A6, SPTLC2, MFSD12, NEMF, TANC2, RDH11, SETD3, SNRPA, NDUFS4, SET, NUDT3, WDR59, MORC3, SNRPD2, TKT, SEC24B, ITGA7, VDAC3, HLA-DRB4, DCAF6, SLC17A3,
PUDP, ELANE, RAB38, DPM2, PDCD2, SPINT2, KBTBD11, SMC5, URI1, MPST, MGA, TUBGCP4, NUS1, CPSF6, KCTD3, PDZD8, SEC16A, CDCA3, NUP93, RXYLT1, COPS4, KANK1, USP14, CERS6, NLE1,
PRR7, NSD1, SLC25A2, GFRA1, ECPAS, CISD1, COPZ1, ZNF862, SERPINA2, PCDHB16, GFUS, NCS1, FGD1, GPSM2, MYO5A, PNPLA4, ATP7B, MSMO1, ZNF146, CSE1L, DNAJC24, LXN, SPTLC1, ZNF273, USO1,
TSPOAP1, ITGA10, PPA2, H2AZ1, ACAP2, CTSG, PPP1R12A, LARS1, VPS26C, FAM193B, LYPLA1, SINHCAF, APOO, GALNT1, RBM39, UNC13D, PPM1H, NFIL3, ABCC4, SNRPF, DDX10, MAPKAP1, SCRG1, ITM2A, LOC107986346,
AP2B1, VCAN, EOGT, RNASE2, DET1, UIMC1, ENOX1, SEMA4D, TATDN2, NOTCH2NLB, PIK3CB, TRRAP, FCHSD2, RABGAP1, NUDT6, HNRNPD, PUS1, FPGS, SLC14A1, MDN1, CGREF1, LTBR, ODAM, SPRY2, SLC22A11,
CHEK2, CLOCK, SMARCD2, DCAF7, DYSF, CAPN7, TROAP, DBF4, UGGT2, PITX1, SNX3, MAOB, SLC17A1, APIP, DDX46, GSK3B, MRPL19, RAD50, AUH, EIF4EBP1, FHL5, EIF2B3, KAT8, LARP4, PSMD8,
NPM3, CEP83, ZNF276, BFAR, ALAD, LAMTOR3, GCA, STAT5B, RREB1, ZNF652, RGS10, RXRA, DOCK10, FIG4, SLC4A1, BFSP1, SPOUT1, EEF1E1, BAZ2B, ELP4, PPM1A, PALB2, SEM1, URGCP, BRD3OS,
CLCN5, MAP3K1, RPL34, ACOT7, SHROOM2, CDK18, DDX54, COL2A1, NTHL1, COMMD10, RABL6, ATP5PO, ARL5A, FBXL5, CETN3, EIF3M, CCND2, RSU1, CDH10, PIBF1, KCTD15, CSTA, CDK10, HBD, FOXO3,
DHTKD1, GNPDA1, PAM16, LRCH3, NPR2, PCDHGA3, POMK, RAP1GDS1, HUWE1, HACD3, NPC2, ATP10D, EGFR, GNAL, SLC25A46, DPH5, CAB39, NEK7, AP2S1, GRB14, N4BP2L1, FMNL3, UXS1, GTF2H3, HSDL2,
TBL1XR1, MATR3, DECR2, EIF3B, GSPT1, RNF125, IL16, UBE2K, PDSS1, PAK1IP1, ZMIZ1, NDFIP1, GAMT, GTF2IRD1, CYTL1, GNAQ, USP12, SRP72, UBE2G2, SERPINB1, DHPS, GCAT, ZKSCAN1, BLMH, GLRA2,
DMXL1, LSM2, PNISR, PAXIP1, TASOR, GNPAT, AGPS, SHMT2, WAPL, UCHL3, MYO18A, ITGA6, KCNK3, VTI1B, MYG1, CCDC59, PAK4, TENT5C, NPDC1, SMYD5, CEP63, RCBTB1, TRPV4, ZNF518A, AIMP1,
TUFM, LSM3, TMEM100, GLB1L2, ZNF189, LIMA1, SPRYD7, VPS35L, GOLIM4, NECTIN4, PCCB, EXD2, NAA35, ADPRM, TIMM13, HOMER2, SLIRP, CCNB1, FCER1A, NSA2, PEX7, RAI1, PMS1, PCF11, NNT,
THNSL2, KCNN1, PIMREG, SLC30A9, SNX19, ABAT, KTN1, PTCD3, MGST3, ZFX, MKRN2, WDFY3, ST3GAL6, ABCA5, RACGAP1, AZIN2, RMDN1, GATC, GAR1, MCMBP, STX16, OSGEPL1, CD33, MTHFD2L, GTPBP6,
SSH1, NCAPD3, KIF2A, LIAS, REV3L, NDUFAF4, C2CD5, EHHADH, NOC3L, BRD3, CHFR, CDR2, METAP1, ALAS2, CCDC91, BARX2, PSMB7, HS1BP3, RHBG, FAF1, RCN1, TDRD3, APOOL, FHOD1, TENM4,
WDR41, SYPL1, POLR3B, UFSP2, IPO4, MED13L, PHACTR2, ALDH7A1, SLC35D2, RUVBL2, RAC2, SLC25A6, TYR, GDI2, CCNI, HMGB2, TALDO1, WDR43, AGK, TSPO, ASXL2, DPYD, EIF4ENIF1, ZNF16, SSR3,
NUDT13, AK1, KDM5A, IKBKB, ATP5MJ, POLL, CLASP2, HERC2, ABL1, HABP4, HERC1, UBE2V2, TGFBI, CKAP4, PES1, TMPRSS11E, SNX2, CSF2RA, NDUFB6, LPO, GABRA3, CYP7B1, AGO2, THEM6, COPS3,
LOC128966610, TTLL1, NMRK2, MRPS15, SIM2, PPARG, POLR3G, MED12, PRKX, VAV3, ERAL1, RPL36AL, RNPEP, CA2, NOL11
